Organism: Homo sapiens
Source: Enrichr library Disease Perturbations from GEO
Set type: genes differentially expressed in disease samples or models against controls
Resource: http://www.ncbi.nlm.nih.gov/geo/

Up-regulated or higher (321):
ACSL1, ADAM9, ADCY10P1, ADGRB3, ADGRE5, ADM, AFF2, ANKRD28, ANKRD36, ANO5, ANXA1, AQP9, ARGLU1, ARHGAP42, ARID5A, ARID5B, ARPC5L, ATP10B, ATP5MK, AZGP1, B3GNT5, BCL2A1, BHLHE40, BIRC2, BST2,
C1orf21, CALCRL, CAMSAP2, CCDC144CP, CCDC6, CCL3, CCL3L3, CCL4, CCL4L1, CCNB1IP1, CCND1, CCND2, CCNL1, CCR7, CD274, CDC42SE1, CDH2, CDKN1A, CFL2, CLC, CLEC2B, CLEC7A, CNTN1, CNTN5, COMMD3,
COX20, COX4I1, COX6C, COX7B, COX7C, CPEB2, CPQ, CRSP8P, CRY1, CXCL8, CXCR1, CYP2J2, CYP2R1, CYRIA, CYTOR, DCC, DDIT3, DDIT4, DDX21, DHRS9, DKK1, DNTTIP2, DST, DTX3L, DUSP10,
DUSP4, DYNLT1, EDN1, EDNRB, EHD4, EIF5, ELMOD1, ELOVL7, EMC3, EMC7, EMP3, EPB41L4A-AS1, EPHA6, ERMN, ESRRG, ETV1, EXTL2, FAM133A, FAM133B, FAM133CP, FAM162A, FBXO33, FCGR2A, FCGR2B, FCRLA,
FEM1C, FFAR2, FKBP14, FPR1, FRZB, G0S2, GABARAPL1, GADD45A, GADD45B, GALNT3, GBP2, GBP5, GGH, GNAL, H1-2, H2AC6, H2BC12, H2BC21, H2BC4, H2BC5, H2BC8, HCAR3, HGF, HINT1, HINT2,
HSPA1A, HSPA1B, ID2, IFFO2, IFI44, IFI6, IFIT2, IFIT3, IFITM1, IFRD1, IFT20, IGF1, IL18RAP, IL1R2, IL1RN, ILF3-DT, IQGAP2, ITK, JMY, KCNMB2, KCNS3, KHDRBS2, KIT, KLRB1, KLRK1,
KRAS, LAMP3, LAMP5, LGALSL, LMNA, LSAMP, LSM5, LY6G5B, MAGEC2, MAGI2, MAPK6, MCC, MED10, MFAP3L, MGAT4C, MGST3, MIR1307, MIR142, MIR21, MIR22, MIR221, MIR24-2, MIR29B2, MIR29C, MLIP,
MLLT3, MORC1, MRPS21, MYBL1, MYO1B, NAMPT, NBEA, NCAM1, NDNF, NDUFA1, NDUFB6, NEB, NFIL3, NFKBIA, NID2, NIPSNAP3B, NLGN4X, NRG3, NXPE1, NXPE4, OCLM, OCR1, OSER1, P2RX1, PARP15,
PARP9, PCDHB9, PELI1, PFKFB3, PIGA, PIK3IP1, PIM3, PLAAT3, PNPLA8, POP5, PPBP, PPP1R15A, PRDM5, PRG2, PRKG1, PROK2, PRR15, PSMA2, PSMB8, PTBP2, PTP4A3, PTPRG, PTPRK, PTPRZ1, RANBP6,
RAPGEF5, RBFOX2, REL, RELN, RIT1, RND3, RPL22, RPL23P8, RPL24, RPL31, RPL32, RPL35, RPL37A, RPLP2, RPS10, RPS12, RPS14P3, RPS17, RPS18, RPS18P9, RPS19, RPS21, RPS26, RPS27A, RPS27L,
RPS28, RRAGC, RRP12, RSAD2, SAMD12, SAMSN1, SCN9A, SDE2, SEC61G, SEMA7A, SERPINI1, SGK1, SLCO5A1, SMG1P3, SND1-IT1, SNHG32, SNORA29, SNORA4, SNORD14E, SNORD24, SNORD30, SNORD36A, SNORD36B, SNORD42B, SNORD47,
SNORD49B, SNORD5, SNORD52, SNORD58A, SNORD59B, SNORD6, SNORD72, SNORD96A, SNRPA1, SNRPE, SNRPF, SOD2, ST3GAL6, SULF2, SYT1, TGFB2, TIPARP, TJP1, TMA7, TMEFF1, TMEM126A, TMEM258, TMEM45A, TMPRSS11E, TMSB10,
TNFAIP3, TOB1, TRAT1, TREM1, TRIM52, TSPAN7, TXN, UBALD2, UCHL1, USP32P1, USP32P2, VAV3, VNN2, VNN3P, WNT5A, ZBTB43, ZMAT1, ZMAT2, ZNF460, ZNF711, ZNG1F

Down-regulated or lower (278):
PXDC1, APOBEC3F, AMPD1, PRIM1, SEPTIN1, PTPN22, IRF2, SPIC, SNORD115-36, ZNF260, DIPK1A, SLC40A1, IGLJ3, SDK2, ANKRD37, CD99, TIAM1, BTK, NXPE3, CTSW, SCARNA6, ZNF141, SERPING1, SCFV, MINPP1,
IGFBP5, OSBPL3, ATF2, SMARCAD1, SYNRG, ITGA6, ZFP82, CSNK2A3, RSPRY1, RNU5D-1, SNORD115-32, PLTP, CEP97, SNORD115-20, SLC41A2, ZNF652, AARS1, PLA2G2D, SNORD115-9, SNORA65, IGK, RTTN, H4C4, SNX25, DCP1B,
CAB39, GOLPH3L, TRIP11, MARCHF8, NCAPD2, VCAM1, SNORD15B, C2orf42, ZFP3, HLA-DPA1, RB1, ZNF486, APPBP2, ZNF429, FLNB, SLC22A17, CD19, TXLNB, SNORA20, SNORD116-20, SNORD115-26, C16orf54, KCNA3, PDK1, CITED2,
CR2, RNU5E-1, SNORD115-38, SYK, ZFAT, GPD2, NSL1, ZNF675, SNORD116-5, TIMP2, SNRPN, CTSH, CTR9, MOSPD2, SNORD116-19, DPEP1, CHST15, HMOX1, CDR1, SNORD116-21, BCL2L1, H1-5, SNORD115-42, IGHG1, ZNF721,
SNORA54, SLC47A1, LCMT2, SEC23B, SNORD115-23, PLA2G7, SRP54, CDC6, SNORD116-24, CD74, APOBEC3C, RAB5B, SNORA80E, DNAJC3, RASGRP3, ZNF860, QNG1, ACP5, ASXL2, SNORD115-25, CXCL12, SCARNA10, EXOSC8, SEC24A, MGC70870,
ROCK2, PREB, LIMD1-AS1, IGHA2, SNORD41, GPR15, ENO2, NOC3L, SNORA22, ZNF322, TRIO, SEC23IP, SNORD38B, IGLL1, SNORD115-6, SNORD94, MIXL1, SNORD116-14, KCNA2, SNORA23, ZNF252P, NEK7, SNORA64, DAB2, TRMT1L,
H3C11, USP28, GTSF1, ZNF253, SLC30A7, SNORD116-1, ACAT1, BBS10, SNORA46, SNORD115-43, SDAD1, SNORD83B, COG6, PARP4, TIMD4, WDR89, SNORD115-22, IGLV6-57, ESRP1, SETDB2, SNORD115-1, KLHL14, SNORD116-15, TRANK1, CSF2RB,
RCBTB2, APOBEC3B, IGKV3-20, LYVE1, SNORD115-39, CABLES1, CSGALNACT1, SNORD45A, MANEA, ITGA8, SLC46A3, AKAP12, KIFBP, IGHM, SNORA27, CYFIP2, IGHV3-23, ATF7IP2, ZNF681, ELP3, IGHA1, LGMN, IGHV5-78, BNIP3, DDIAS,
JCHAIN, SNORD116-26, SNORD115-5, UFL1, SNORD115-16, SCNN1B, ABCC1, NLRP7, HSH2D, GPNMB, GTF2A1, A2M, SNORA60, ZNF420, IFIT1B, NHLRC2, CCR2, ADA2, CD81, RAB30, ZNF737, RNASE6, KCNMA1, IGHD, IGHV3-48,
FAM30A, ZNF585B, MIR622, SNORA61, SNORD115-19, SNORD115-7, SNORD115-8, RGS5, IGLL5, CD79A, SNORD116-6, CD27, IGHG4, IGKC, CCDC117, SNORA3A, EXOC1, NLRP2, SSPN, SCARNA5, SEL1L3, KDR, SNORD115-33, LARP4B, LAX1,
LPL, ZDHHC13, TMEM156, B4GALT1, ORC3, FABP4, SNORD116-9, ADGRL4, SNORD115-44, MIS12, APOBEC3G, ABCG2, FCMR, LRIF1, CD9, EGR1, MTO1, AKT3, ARSA, DCAF12, TGDS, YAE1, H4C12, SNORD8, SNORD115-41,
TASL, SNORD116-4, MRC1

Gene set: smoldering myeloma DOID-9551 human GSE47552 sample 562
Study: GSE47552
